Organism: Mus musculus
Source: Enrichr library Drug Perturbations from GEO
Set type: genes differentially expressed after treatment with a drug or compound
Resource: http://www.ncbi.nlm.nih.gov/geo/

Up-regulated or higher (374):
Man2b1, Rpl13a, Bcl2a1a, Tapbp, C4b, Ncf4, Serpina3n, Atp6ap2, Apoe, Ms4a7, Rpl36, Zbp1, Fxyd5, Isg15, Irf7, Lgmn, Ctss, Pltp, Slc11a1, Tcirg1, Adgrd1, Pgk1, Timp2, Ifih1, Rtp4,
Cebpb, BC005537, Selplg, Iglv1, Mmp12, C1ra, Igkv15-103, Pdpn, Defa-rs2, Arpc2, Col3a1, Tyrobp, Hal, Arhgdia, Cxcl13, Bgn, Mcl1, Wfdc17, Cndp2, Rpl36a, Clec4e, Ighg, Hacd4, Fcgr2b, Ifi47,
Actr2, Alas2, H2-Aa, Tgtp1, Atp6v1a, Capza2, Smpdl3a, Ier3, Laptm5, Ctsh, E430024C06RIK, Grn, Cd9, Gda, Actr3, LOC100503055, Fcgr1, Ninj1, Rnf149, Psmb9, Cnn2, Folr2, Cd300lf, Cybb, Calm2,
Cxcl12, Psme1, F13a1, Ly6e, Adam8, Clec7a, Rps28, Socs3, Chi3l1, Arhgdib, Iglc3, Ifitm2, Slfn3, Atp6v0c, 1200016E24RIK, Lgals9, Blnk, Ccl21a, Slpi, Ctsa, C1qb, Rpl17-ps9, Serpinb6a, 1200015M12Rik, Ugt1a10,
Ltb, Defa31, Lst1, Gpnmb, Stab1, Pfn1, Efhd2, Cela1, S100a8, Rnh1, Ftl1, Tgfbi, B4galt1, Tmsb10, Ngp, Mpeg1, Rhoj, Tubb5, Ifitm3, Rnf213, Lgals3, Alox5ap, Cxcl1, Hp, Il33,
Cfl1, Pira1, Ly6a, Psap, Ctrb1, Mrc1, Pcna, Gnai2, Nme2, Itm2a, Adam9, Cbr2, Basp1, Mzb1, Rnaset2b, Pld4, Iglc2, Igfbp4, Cd14, Fabp5, Lyz2, Anxa4, Ctsd, Igkv8-30, Cotl1,
Msn, Lrp1, Arg1, Lyz1, Aprt, Cxcl2, Rps3a1, Sh3bgrl3, Akr1a1, Slc3a2, Cd44, Ifitm6, Rpl8, Ctsl, Igkv6-15, Plek, Srgn, AF251705, Emp3, Col1a2, Igkv12-46, Rpl35, Crip1, Ccl12, Clu,
Lrg1, Fcgr3, Rbms1, Usp18, Dmkn, H2-Ea, H2-T23, Ctsc, Gvin1, LOC100044627, Ppib, Cd48, Cd68, Pld3, Ssr3, Saa3, Rbp1, Rps8, Anpep, Syngr2, Plac8, H2-K1, Lcn2, Slfn2, Cbfb,
Ccl8, Mt2, Anxa3, Gm6788, Tmem176a, Slc15a3, Fnip2, Zfp36, Hck, Ctsz, Shisa5, H3f3b, Ap2m1, Gnb2, Plau, Ifi202b, LOC433053, Dazap2, C1s1, Gbp2, Coro1a, Ifit1, Ms4a6d, Pla2g7, Acod1,
Rac2, Fpr2, Emilin2, Rpl34, Igkv9-120, Sgk1, Itgb2, S100a4, Ccl6, Nherf1, Rps18-ps6, Ear12, Gpx1, Niban2, Gfpt2, Nrros, Ptprc, C2, Il1b, Ifit3, Litaf, Nfkbia, Rps15, Igh-VJ558, Ptgis,
Igtp, Spi1, 3930401B19Rik, Ccl9, Hpse, H2az1, Trim30a, Ms4a6c, Csf3r, Slit3, Arpc1b, Igkv6-23, C3ar1, Ifi205, Adgre1, Bst2, Gm6402, Lamp1, Cstb, Fabp2, Ms4a4c, Msr1, Actg1, Oas1a, Cyba,
Col1a1, Amy2a4, Sdcbp, Eif4a1, Ighg1, Gm10269, Arpc3, Cyp1b1, C1qc, Itm2c, Bri3, Tmem86a, S100a6, Capza1, Tmem176b, Serping1, Tmsb4x, Vamp8, Fcna, Apobec1, Marcksl1, Jchain, Ccl7, Ctnnb1, Actb, Crtap,
Spp1, Rap1b, Glmp, Lilrb4a, Prr13, Man1c1, Ly86, Slfn4, Pnp, Cfp, Oas2, Cxcl5, Phf11d, Capg, Fn1, H2-Ab1, Ifitm1, Gm5805, Cd53, Ncf1, Cd74, Sat1, C1qa, Rsad2, Clec4a3,
Csf1r, Clic1, Ifi30, Ctsb, Gbp2b, Fcer1g, H2-Eb1, Samd9l, Gm10268, Fau, Cela3b, AW112010, Lgals3bp, Ly6c1, Mndal, Psmb10, Ptma, Hmgn2-ps1, Hexa, Sec61g, Arpc4, Ppp1r18, Npl, Ifi44, Clec4d,
Ccl2, Tceal9, Rpl28, Lipa, Sirpa, LOC630855, Rpl35a, Plin2, Gusb, Timp1, Rplp0, Cap1, S100a9, Cd52, Ear2, Pkm, Rab5c, Reg3b, Hexb, Oasl2, Ms4a6b, C3, Lcp1

Down-regulated or lower (226):
Aacs Abca8a Acaa1b Acaca Acad11 Acadm Acadvl Acbd4 Acly Acp5 Acsl1 Adig Adipoq Adipor2 Adissp Adrb3 Agpat2 Ak2 Alad Aldh1a7 Aldh6a1 Aldoa Amy1 Aoc3 Aox1
Ap3s1 Aplp2 Arxes2 Asns Atp5f1a Atp5f1b Atp5mc3 BB144871 Bcap31 Bckdhb Bkgd Bnip3 Bscl2 Ca3 Ca5b Cat Cav1 Cav2 Cavin2 Ccdc3 Cd1d1 Cdo1 Cebpa Cel Ces1d
Ces1f Cfd Chchd10 Chchd2 Chpt1 Chst1 Cidec Cmbl Comt Cox4i1 Cox6a1 Cox7a2 Cox8a Cox8b Cpa2 Cs Scp2 Ctrc Cuzd1 Cyb5a Cyp2e1 Dbi Dgat1 Dgat2 Dmbt1
Dnajc15 Ech1 Echdc1 Echs1 Eci1 Eef1a1 Eif4ebp1 Elovl5 Elovl6 Enpep Ephx2 Etfa Etfb Fabp4 Fah Fasn Fdx1 Fgfrl1 Fitm2 Fmo1 Fxyd1 Gcsh Ghitm Ghr Ginm1
Glb1l2 Glrx5 Glul Gm13363 Gm4076 Gm5526 Gnai1 Gp2 Gpam Gpat3 Gpd1 Gpx3 Gpx4 Gsn Gstm1 Gstp1 Gstz1 Hacd2 Hadh Hadha Hadhb Hba-a2 Hbb-b1 Hibadh Higd1c
Hsd17b12 Hspd1 Idh3g Ifi27 Ifi27l2a Ins1 Ins2 Irs1 Klk1 Klk1b9 Ldha Lipe Lpin1 Lpl MARC2 Mdh1 Mgll Mknk2 Mlxipl Mmd Mpc1 Mpc2 Myl1 Ndufa1 Ndufa9
Ndufs3 Ndufv3 Net1 Nnat Nnmt Nupr1 Orm1 Ormdl3 Pank3 Pck1 Pcx Pde3b Pdha1 Pdhb Pdia2 Pgd Phlda3 Pla2g1b Plaat3 Plin4 Pnliprp2 Pnpla2 Rbp4 Pon1 Ppa1
Ppp2r5a Prdx3 Prnp Prss1 Prss3 Prxl2a Pxmp2 Pygl Reep5 Reep6 Reg1 Retn Retnla Rnase1 Rps6-ps4 Cd36 Scd1 Selenop Sfxn1 Slc25a1 Slc25a10 Slc27a1 Slc2a4 Slc36a2 Slc7a10
Smoc1 Sncg Acat2 Sorbs1 Spink1 Srebf1 Sult1a1 Sycn Taldo1 Me1 Tecr Tff2 Thrsp Tkt Tmed6 Tmem120a Tmem120b Tmt1a Tpt1 Trf Tst Uba52 Uqcrb Uqcrfs1 Ywhab
Zg16

Gene set: PRISTANE 15979 mouse GSE17297 sample 3227
Study: GSE17297
